MCF7 TOREMIFENE CITRATE 100NM 24H
Homo sapiens, Enrichr library Sciplex Drug Perturbation Signatures 2025

Set type: genes differentially expressed after treatment with a drug or compound
Resource: https://jaspar.elixir.no/

Up-regulated or higher (497):
AAAS, AAK1, ABCA5, ACAP2, ACAP3, ACLY, ACTR3B, ADAM15, ADAMTS19, ADCY1, ADGRL1, AEBP2, AFTPH, AGO2, AGR2, AHCYL1, AKR1C2, ALCAM, ANAPC5, ANK3, ANKRD13D, ANKRD17, ANXA2, AP3B1, AP4E1,
APOD, ARAP1, ARHGAP12, ARHGAP18, ARHGAP21, ARHGAP26, ARHGAP35, ARHGAP5, ARHGEF11, ARHGEF12, ARHGEF28, ARL3, ARL6IP1, ARRB1, ASB7, ASH1L, ASTN2, ASXL2, ATG5, ATOSA, ATP1A4, ATP1B1, ATP5F1D, ATP6V0B, ATRNL1,
ATRX, ATXN1, B3GALNT1, BBX, BCAS1, BCAS3, BCAS4, BCLAF1, BICRAL, BIRC6, BMAL2, BMPR2, BPTF, BRAF, BRD4, BSG, CA2, CALM1, CAMK2N1, CAMKMT, CAMSAP2, CASK, CATSPERB, CBFB, CC2D1A,
CCAR1, CCDC93, CCNT1, CCSER1, CCT4, CD63, CDC42BPB, CDC73, CDCA4, CDK11B, CDK19, CDK8, CELF1, CERS2, CERS4, CFAP161, CFAP36, CHD6, CIZ1, CLEC16A, CLPTM1, CLU, CMBL, CNKSR3, CNOT1,
COA1, CORO1C, COX5A, CPA6, CPNE3, CPPED1, CRABP2, CREBBP, CSTPP1, CTSD, CUL2, CUX1, CYB561, CYBA, CYSTM1, DCAF6, DCPH1, DCTN1, DDHD1, DDX17, DHCR7, DHFR, DIAPH2, DIP2A, DLGAP4,
DNM2, DNMBP, DRAM1, DTNA, ECPAS, EEF1A2, EEIG1, EGFL7, EHMT1, EHMT2, EIF3I, ELF2, ELF3, ELOF1, EPB41L5, EPC2, EPHA6, EPS15, EPS15L1, ERBB4, ESR1, EVPL, EXOC2, EXOC5, EXOC6,
EXOSC1, FAM107B, FAM120AOS, FAM222B, FASN, FBP1, FBXL17, FBXL20, FBXO11, FGD4, FGF12, FGF13, FIBP, FKBP4, FKBP8, FLNB, FTH1, FXYD3, GALNT1, GAN, GCLC, GIGYF2, GIPC1, GLCCI1, GNAI2,
GNAS, GNB1, GNGT1, GOLGA2, GORASP2, GPATCH2, GPC6, GPR143, GRAMD2B, GREB1L, GRHL2, GSPT1, GSTM3, GTF2I, HACD2, HDGFL3, HEBP2, HELZ, HERC2, HERC4, HEXA, HIF1A, HIKESHI, HIPK1, HLA-E,
HOOK2, HSP90AA1, HSPB1, ICMT, IGFBP4, IGFBP5, INPP4B, INTS7, IPPK, IQCB1, IRS1, ITSN1, JUND, KDELR2, KDM2A, KDM5B, KIF21A, KIF5B, KLC4, KLHDC3, KLHL24, KRT10, KRT13, KRT18, KRT19,
KRT8, KTN1, LARGE1, LARP1, LARP4, LGALS3, LGALS8, LMBR1, LOC112694756, LRBA, LRRC37A3, LTBP1, MACROD2, MALRD1, MAML3, MAN1A1, MAN1B1, MAPK9, MAPKAP1, MAZ, MBOAT1, MCL1, METRNL, METTL9, MNAT1,
MPP2, MRPS5, MSI2, MTFR1, MTG2, MTR, MUC5B, MVD, MXD4, MYCBP2, MYH14, MYL6, NAA25, NADK, NAP1L4, NAV1, NAV3, NCOA1, NCOA3, NDUFA12, NDUFV3, NFATC2IP, NFE2L2, NHS, NIPBL,
NKAIN1, NOTCH3, NPEPL1, NR6A1, NRAS, NRDC, NRG3, NUCB1, NUCKS1, NUMA1, NUP62, NUSAP1, NXNL2, OAZ1, OGDH, OSBP, PACS1, PANK3, PCBD1, PCBD2, PCBP2, PCNX1, PCSK2, PDCD4, PDE6D,
PDE8A, PDSS2, PDZRN3, PEAK1, PERP, PGCKA1, PGR, PHF2, PHKB, PIK3R1, PIP5K1A, PKM, PKN2, PLCXD3, PLIN3, PLOD2, POU2F1, PPDPF, PPM1D, PPM1K, PPP1R12A, PPP1R12B, PPP4R1, PREX1, PRKD1,
PRPF38B, PRPF40A, PRR36, PRSS23, PSD3, PSMB5, PSMD1, PSPC1, PTGES2, PTPN11, PTPN13, PTPRK, RAB11FIP3, RABEP1, RABEP2, RAD9A, RALGPS1, RALGPS2, RAPH1, RBM39, RBM6, RELL1, RERE, RETREG3, RGS6,
RHOA, RHOBTB3, RIC1, RICTOR, RILPL1, RIN2, RNASEH2B, ROBO1, ROCK2, RPS27, RPS6KB1, RTN4, S100A13, SAMD12, SCAMP2, SEC14L1, SEC31A, SENP5, SEPTIN7, SESN1, SESTD1, SETBP1, SETD2, SFXN2, SGMS1,
SH3GLB2, SHARPIN, SHROOM2, SIPA1L1, SIPA1L2, SLC12A2, SLC19A1, SLC24A3, SLC25A1, SLC35E3, SLC38A1, SLC38A2, SLC39A11, SLC44A2, SLC6A14, SMARCC1, SMARCC2, SMC4, SORT1, SOS1, SPG7, SPTSSB, SQLE, SQSTM1, SRGAP1,
SSR3, ST8SIA6, STARD10, STARD13, STAU2, STC2, STIP1, STK38, STRN3, STUB1, SUGP2, SUPT5H, TAC4, TACC1, TAGLN2, TANC2, TBC1D9, TBK1, TBL1XR1, TEX14, THSD4, TIAL1, TMCC1, TMEM117, TMEM179B,
TMEM184C, TMEM64, TMEM65, TNFRSF11B, TNKS2, TOB1, TOM1L2, TOP2A, TOP3A, TOP6BL, TOR1AIP1, TRAFD1, TRIM33, TRIM4, TRMT2B, TRPC4AP, TSPAN13, TTC1, TUBB4B, TUBD1, TUBGCP2, TUFM, TXN2, UBA6, UBAC2,
UBE2B, UBE2D2, UBE2G2, UBE2H, UBP1, UBR3, UBXN4, UHMK1, ULK1, USP15, USP34, USP47, USP8, VCF1, VCP, VPS45, VPS50, WAC, WDFY3, WDR20, WDR47, WDR48, WDTC1, WIPI1, WWOX,
WWP1, XBP1, XPR1, XRN1, YIPF4, YJU2B, ZBTB11, ZBTB7A, ZDHHC16, ZDHHC24, ZER1, ZFAT, ZFR, ZHX3, ZMIZ1, ZNF260, ZNF451, ZNF512B, ZNF804B, ZNRF3, ZP3, ZSWIM6

Down-regulated or lower (499):
ABCA12, ABHD2, ABTB2, ACBD6, ACSL3, ACTG1, ACTN4, ACTR3, ADAR, ADGRG6, ADIPOR2, AGAP1, AHCYL2, AKAP11, AKAP13, AOPEP, AP1G1, APBB2, APLP2, APTX, ARCN1, AREG, ARFGEF3, ARHGAP29, ARID1A,
ARID1B, ARID4B, ARSG, ATAD2, ATF7IP, ATL3, ATP2A2, ATP2B1, ATP5F1B, ATP6V0E1, ATP8B1, ATXN7L1, AVL9, AXIN1, B4GALT1, BASP1, BAZ2B, BCL2, BCL9L, BCOR, BRIP1, BUD23, CA12, CADM1, CALR,
CALU, CANX, CAPN1, CAPZB, CBX3, CCDC186, CCDC47, CCND1, CD151, CD46, CD9, CDC123, CDC14A, CDK4, CDV3, CELSR1, CENPF, CENPK, CHD7, CHLSN, CHRNA5, CLDN3, CLIC1, CLIP1, CMSS1,
COBL, COBLL1, COG5, COL4A5, COMMD10, COX4I1, COX6C, CPSF6, CREB1, CTBP2, CTNND1, CTNND2, CTSB, CYP20A1, DAAM1, DAPK3, DCAKD, DDX56, DENR, DEPTOR, DGKE, DGKH, DLG1, DLG5, DLGAP3,
DNAAF9, DNAJC1, DNPEP, DOCK1, DSCAM, DSTN, DYRK1A, EHBP1, EIF2AK2, EIF4B, EIF5, ELAPOR1, ELP2, EMC3, EMP2, ENO1, ENOSF1, EPHA4, EPHB4, EPPK1, ERBB3, ESRP1, EVL, EXOC4, EXT1,
EZR, FAM133B, FANCI, FARSB, FBXW11, FHIP1A, FLNA, FMN1, FOXP1, FZR1, G3BP1, GABPB1, GALNT10, GAPDH, GATA3, GATAD2A, GFPT1, GFRA1, GLG1, GNA12, GNA13, GNAQ, GNPDA1, GPATCH8, GPRC5A,
GREB1, GSE1, GTF2IRD1, H3-3B, HEATR5B, HEATR6, HECTD4, HELZ2, HIPK2, HIVEP3, HLA-A, HLCS, HMCN1, HMGN1, HNRNPA1, HNRNPC, HS6ST3, HSP90B1, HSPA5, IDH2, IFI27, IFI6, IFITM3, ISG15, ITGB1,
ITGB4, ITGB5, ITPRID2, JARID2, JMJD1C, JUP, KAT6B, KAZN, KCNK1, KCNK6, KIAA1217, KIF11, KIF23, KLF7, KLHDC10, KMT5B, KRT80, KYNU, LAMP2, LARS1, LCORL, LDLR, LDLRAD4, LGALS3BP, LIN52,
LITAF, LLGL2, LMAN2, LMNA, LMNB1, LONRF2, LRIF1, LRP1B, LRRFIP1, MACC1, MACF1, MAGT1, MAP3K20, MAP3K5, MAP4K3, MAP4K5, MAST4, MB21D2, MBOAT7, MBTD1, MDM2, MDN1, MED13L, MGMT, MICAL3,
MICU1, MICU2, MIDEAS, MKI67, MLLT10, MMAB, MON2, MREG, MRPL13, MRPS25, MSH3, MTCL2, MTHFD1, MTHFD1L, MUSK, MYADM, MYH9, MYO10, MYO16, MYO19, MYO1E, MYO5C, MYO6, MYOF, MZT2B,
NARS2, NCAM2, NCKAP5, NDUFS5, NEBL, NF1, NFATC2, NFATC3, NFIB, NFX1, NLN, NOS1AP, NOTCH2, NPDC1, NR2F2, NRCAM, NRP1, NSD1, NSD3, NTN1, NUP153, NUP214, OCIAD1, OGA, OSBPL10,
OSBPL1A, PABPC1, PAN3, PARD6B, PATJ, PAWR, PBX1, PBX3, PCED1B, PDE7A, PDXDC1, PFKP, PHACTR4, PHF14, PHIP, PIGU, PIK3CB, PIP4K2A, PITPNB, PITPNC1, PKIB, PKP4, PLCB1, PLEC, PLEKHA7,
PLXDC2, POLR2A, POLR2L, POTEF, PPIB, PPM1E, PPM1G, PPP1R21, PPP2R3C, PPP2R5C, PRKCE, PRKD2, PRLR, PRMT3, PRR14L, PRRC2B, PSMD5, PTGES3, PTMA, PTPN1, PTPN14, PUM1, PUM2, PUS7, R3HDM1,
R3HDM2, RAB10, RAB11FIP1, RAB31, RACK1, RAD51B, RAD51C, RAI1, RALY, RBFOX2, RBL1, RBM12B, RBM14-RBM4, RBM33, RBPMS, RDX, RERG, RLF, RMND5B, RNASE3, RNGTT, RPL10A, RPL12, RPL15, RPL26,
RPL30, RPL35A, RPL38, RPL4, RPL6, RPL7A, RPL8, RPLP0, RPLP1, RPLP2, RPN2, RPRD2, RPS12, RPS18, RPS19, RPS2, RPS21, RPS25, RPS29, RPS3, RPS4X, RPS6, RPS6KA5, RPS8, RPSA,
RRBP1, RSF1, RSL1D1, RSU1, RTN3, SCAF11, SCAI, SCFD1, SDK1, SEC11A, SEC63, SEMA3B, SEMA3C, SENP6, SEPTIN9, SERBP1, SERINC5, SET, SETD1B, SETD3, SETDB1, SGCG, SH3D19, SHLD2, SIDT1,
SIK3, SIL1, SIPA1L3, SKA2, SLC12A9, SLC16A6, SLC20A2, SLC39A6, SLC4A10, SLC4A7, SLC6A4, SLC7A1, SLC7A2, SLC9A7, SLCO3A1, SLTM, SLX4IP, SMAD3, SMCHD1, SMURF2, SMYD3, SND1, SNRNP200, SNX4, SNX5,
SNX8, SON, SPATA7, SPECC1, SPG11, SPRED2, SPTBN1, SPTLC2, SSR1, STAT1, STK24, STX16, SUCO, SULF2, SUPT16H, SUPT3H, SVIL, SYCP2, SYNE2, TAF1, TAF15, TANC1, TAPBP, TASP1, TCERG1,
TENM3, TET2, TFF1, THADA, THBS1, THOC2, TIAM1, TJP2, TMBIM6, TMEM120B, TMEM164, TMEM178B, TMOD3, TNPO3, TOMM20, TPM4, TRIM37, TRIM56, TRIR, TTC28, TTF1, UBAP2, UBE2E2, UBL3, UGGT1,
UHRF2, USP6NL, UTP20, UTRN, VAPA, VMP1, VPS72, WAPL, WDHD1, WEE1, XPO1, XPO5, XRCC4, YBX3, YWHAZ, ZC3H14, ZKSCAN1, ZMYM2, ZMYND8, ZNF518A, ZNF638, ZNRF1, ZRANB3, ZSWIM5
